# GSE248858 5 V 3 TCPOBOP MOUSE

Organism: Mus musculus
Source: Enrichr library RummaGEO DrugPerturbations 2025
Set type: genes differentially expressed after treatment with a drug or compound
Resource: https://rummageo.com/

Up-regulated or higher (378):
2900026A02Rik, Abcc3, Abcc4, Abcd1, Abhd4, Abhd5, Ablim1, Acad11, Ace, Acer2, Aco1, Aco2, Actr1b, Adam11, Adamtsl1, Adgrg2, Adrb2, Aggf1, Agl, Agtpbp1, Ahr, Aldoa, Ammecr1l, Angptl2, Arel1,
Por, Arhgef7, Arl8a, Armh3, Atg14, Atg4d, Atp6v0a1, AU040320, Bahd1, Bak1, Bcas3, Bhlhe40, Bik, Btbd2, C2cd2l, C6, Caskin2, Catsperd, Cbr1, Cd180, Cdh9, Cdk18, Cdk5rap1, Cdrt4, Cep70,
Cfap54, Chaf1b, Chst12, Chst14, Clcf1, Cnmd, Cnot12, Coa4, Cobl, Cog7, Col12a1, Copz2, Coro1b, Cox15, Cpt2, Csnk1e, Csrp3, Cxcl9, Cyb5a, Cyfip2, Dapk2, Dcaf11, Dcakd, Depdc7, Dgkd,
Dio1, Dll4, Dock8, Dpagt1, Dtx3l, Dusp3, Dysf, Eci1, Eepd1, Efcab3, Efnb2, Eif4g1, Elovl1, Elovl3, Endod1, Entpd1, Epas1, Epn1, Erc2, Exosc8, Fam107b, Fam110c, Fam163b, Fam171a1, Fez2,
Fgd4, Flii, Flnb, Flrt2, Fmnl2, Fmo5, Fndc5, Frmpd1, Furin, Fyb2, Fzd8, Gabarapl2, Gabrd, Gadd45a, Gadd45b, Galnt15, Galnt2, Ganab, Gas1, Gch1, Rgs16, Gdf15, Gemin6, Ginm1, Glipr1,
Gna14, Gnai1, Gne, Gp9, Gpcpd1, Gpd1l, Grep1, Grin2d, Gstt1, Heatr5b, HLA-DMB, HLA-DQA1, Hmgcl, Hrk, Hspb6, Ifrd2, Ikbke, Il18bp, Il1rn, Il27ra, Il2rb, Il2rg, Il6st, Il7, Inf2,
Inmt, Ints11, Ints3, Iqgap1, Iqgap2, Irak1, Ivns1abp, Jak1, Josd1, Jun, Katna1, Kcne3, Kcnj2, Keap1, Kif16b, Klf13, Klhl1, Klhl25, Klrk1, Kyat3, Lamp5, Lamtor1, Larp1b, Lcn2, Ldhd,
Lhx6, Lpgat1, Lratd1, Lrba, Lrrc14b, Lrrc28, Lsm10, Lsp1, Mad1l1, Maff, Map2k1, Map2k2, Map3k11, Mctp2, Mesp1, Mfsd11, Atr, Mmp24, Morc3, Mrps5, Myo18a, Naa35, Nadk, Natd1, Ncstn,
Nebl, Nedd9, Neo1, Nfe2l3, Nfkbib, Nherf1, Nmral1, Nmt2, Npdc1, Nr3c2, Nrg1, Nrg4, Nrros, Nsfl1c, Ntan1, Ntn4, Nup205, Ogdh, Opa1, Osmr, P2rx4, Pacsin2, Parp9, Pcdhgc3, Pdcd6ip,
Pdf, Pdp2, Pdxdc1, Pef1, Pepd, Pex11g, Pgap6, Pi4kb, Pigg, Pik3cb, Pitpnc1, Pkm, Pla2g12a, Pla2g6, Plekhf1, Pls1, Plxnd1, Pmaip1, Podn, Polr3gl, Prg4, Procr, Prpf19, Prpf8, Prss8,
Psmd3, Ptcd2, Ptch2, Ptpn20, Pusl1, Pvrig, Pygl, Qpctl, Rab43, Rad23a, Rapgef1, Rapgef2, Rarb, Rarres1, Rbm11, Reep1, Relb, Rgs3, Rhbdd2, Rhbdf2, Rhobtb3, Rilpl2, Rin3, Rpusd1, Rrm2,
Sbk1, Scand1, Scn8a, Sec23a, Sec61b, Sel1l3, Selplg, Septin9, Sgpl1, Sh2b3, Sh3bp2, Shoc1, Sidt1, Sipa1l1, Sipa1l2, Slc13a2, Slc15a4, Slc16a12, Slc22a4, Slc23a2, Slc25a37, Slc35a2, Slc35c1, Slc37a1, Slc38a11,
Slc38a7, Slc6a13, Slc6a5, Slc6a8, Slc6a9, Slc8b1, Smarca2, Smpd2, Smpd3, Sorcs3, Sox18, Spi1, Sptan1, Sptbn1, Sptbn2, Src, Add1, Srm, Sspn, St3gal1, St6galnac2, Stat1, Stbd1, Stim2, Sult1a1,
Susd6, Taf1d, Tagln2, Tbc1d13, Tbc1d14, Tbc1d9b, Tbrg1, Tc2n, Tefm, Tfap4, Tfcp2l1, Tff1, Tgm2, Tie1, Tlr5, Tlr7, Tmem184b, Tmem63b, Tmprss4, Tmtc2, Tnfaip1, Tnfaip2, Tnfrsf8, Tns2, Tns3,
Tor1b, Tpmt, Tpr, Trak2, Trappc12, Trim14, Tsku, Ttc38, Ttc39b, Tuba8, Upp2, Usp2, Usp22, Vav1, Vav2, Vnn1, Blm, Wdr45, Wdr7, Wee1, Xirp1, Xpc, Xpo7, Zdhhc7, Zfp608,
Zfp687, Zfyve9, Zpbp

Down-regulated or lower (250):
Tardbp, Dna2, Oat, Gtpbp4, Usp48, Atp11a, Kcnrg, Pde7b, Hip1r, Wdr75, Odad3, Clic3, Wsb1, Plcd4, Abca9, Ccdc157, Ppp1r3c, Nacc2, Bcas2, Ank2, Gck, Gprasp1, Fip1l1, Arrdc2, Cul5,
Ang, Cuedc1, Greb1l, Cadm4, Mif4gd, Grk3, Shisa7, Lgr5, Rnase4, Pln, Fermt2, Septin3, Cluh, Lrig2, Adh4, Nr2e1, Pbx4, Far2, ZNF623, Meiob, Cars1, Lsm11, Sco2, Ikbip, Gnmt,
Slc2a13, Zg16, Sdr9c7, Ddx19b, Fgfr4, Stx1b, Ptpdc1, Ttc4, Adck5, Klhl31, Zbtb1, Btbd7, Zbtb35, Brd3, Slc25a22, Togaram2, Pdha2, Ago4, Trappc2, Ccnf, Ltbp3, H1f6, Tada1, Cdca7, Cd109,
Ublcp1, Inca1, Pde4a, Srrm4, Sdk1, Slc17a2, Cbs, Mdp1, Rbm41, G6pc1, Xiap, Rab11fip4, Gadd45g, Ttll13, Mtus1, Gnat1, Ahctf1, Rab27a, Gjb5, Shank2, Rfx4, Bag2, Csrnp2, Gramd4, Neb,
Srsf6, Mideas, Serpina9, Fer1l6, Cdon, Aifm3, Itih3, Mturn, H6pd, Nr1i3, Slc30a10, ZNF292, Rab36, Mapk15, Kin, U2af1, Hbs1l, Msi2, Nsun7, Avpr1a, Phldb2, Hspa12a, Foxp1, L3mbtl3, Caprin2,
Crybg3, Lrp1, Tram2, Morn4, Paxx, Rnf217, Slc30a2, Strip1, Hnrnpu, Wnt7a, Tab1, Megf11, Grin2b, Selp, Arhgef37, Rnf225, Eps8l2, Chka, Ggct, Mybl2, Sepsecs, Plxnb1, Ifrd1, Rad9a, Mtfr2,
Zfp354a, Helz, Prpf4, Fndc4, Limk2, Ihh, Alg13, Smad5, Prkab1, Iqcb1, Lad1, D130043K22Rik, Dexi, Tarbp1, Fam117a, Socs2, Grik5, Arhgap29, Cilp2, Mbtd1, Lgals8, Fras1, Iho1, Syne1, Fbxo11,
Lonrf3, Cfap96, Zbtb17, Hyls1, Ski, Tmem91, Luc7l3, Gpx6, Rp1, Inhba, Farp1, Nsmf, Epha2, Robo3, Cela1, Smc5, Sgsm2, Map3k12, Itsn1, Nexmif, Piga, Hectd2, Garem2, Smad7, Rcc1,
Pcp4l1, Dnai1, Bmp1, Irak1bp1, Tec, Npas2, Kctd6, Dapk1, Gnpda1, Onecut2, Or2d2, Irf5, Bmal1, Sntg1, Dnmt3b, Plin5, Leo1, Hacl1, Dnm1l, Hccs, Efcab8, Tra2b, Otud4, Ninl, Slc39a2,
SIAH1, Cacna1d, Zfp488, Smarcd1, Atxn7l3, Col13a1, Ces4a, Vsx1, Cstf3, Enho, Lzts2, Tlcd5, Hsd3b7, Kdm6b, Mpp4, Dlx4, Ankrd10, Akap1, Gja10, Nlgn2, Rbms1, Tmem50b, Krt10, Vstm5, Nfil3

Study: GSE248858
